BA-26-GI09_0.1uM
Homo sapiens, Harmonizome dataset NIBR DRUG-seq U2OS MoA Box Gene Expression Profiles

Dose=0.1uM, Asarone, HMG-CoA Reductase Inhibitors;Acetylcholinesterase Inhibitors targeting ACHE, HMGCR (Novartis, 636822)

Link: https://pubchem.ncbi.nlm.nih.gov/compound/636822
Set type: drug perturbation
Association: gene-drug perturbation associations by differential expression of gene following drug perturbation
Measurement: gene expression by RNA-seq

Increased expression (10):
RPS14, S100A2, MT1E, RPS27, S100A6, RPL18, RPL18A, MLF2, RPS10-NUDT3, NDUFA11

Decreased expression (2):
- MAGED1 (MAGE family member D1)
- RPL11 (ribosomal protein L11)
